Organism: Homo sapiens
Source: Harmonizome dataset LINCS L1000 CMAP Chemical Perturbation Consensus Signatures
Set type: small molecule perturbation
Association: gene-small molecule associations by differential expression of gene following small molecule perturbation
Measurement: gene expression by L1000 assay

Increased expression (255):
NFATC4, E2F2, CEP57, CARMIL1, FGFR4, NUSAP1, INPP4B, CASP10, STK3, TARBP1, SIRT3, CDX2, NOX1, ST6GALNAC2, IKZF1, PLEKHM1, NQO2, ATP10B, BRD3, RNF43, MT1E, DCAF10, NOTCH1, GRAMD1C, SIM1,
PPID, HEPH, HEXB, EGF, EXOC2, CANT1, CASP2, NUDT21, LRRC42, MT1X, COL2A1, SRCAP, AMFR, SORBS3, HOXB9, XIC, CLCNKB, SPINK2, ACVR1B, TEAD3, HSD17B11, GLO1, PPP2R5D, NYNRIN, AQP2,
MT1HL1, NFE2, GOLM1, TIMM22, RTF1, TAC3, ICAM5, CTF1, ARL4D, KIF5B, WAC, ETV4, BLNK, ANKRD6, NLGN3, PIP5K1B, GNE, CAMK2N1, DNAJC16, TPM2, ZNF217, YME1L1, TBKBP1, USB1, PPP3R1,
DNAH9, GPA33, BRD3OS, CISH, WDR76, NHLH1, TSPAN12, RALBP1, SLC12A7, MDFIC, KCNJ1, BBLN, CA11, NUP85, PDK2, OTOR, GREB1L, SRC, KITLG, HMG20B, UMOD, GCK, ALDOB, RPAP2, MT1H,
RAP1B, MT4, METRN, MSH3, PAFAH1B2, GRHPR, IMPA2, LRBA, EEF1A2, JPT1, CHST15, SNPH, MTA2, INHBC, WNT5A, LMOD1, LMNB2, KLHDC8A, MICU1, MTMR11, ADH5, ATF7, CDC42EP4, CLEC4M, CCL14,
IGFBP2, SLC2A4RG, ERC1, RXRA, TCF7L2, BSPRY, CNN2, ECE2, DSE, TOM1L1, ZNF711, SRR, BLVRB, MED13, SEMA4D, IQCE, EDDM3A, SLC26A10P, SUPT4H1, EMX2, EPS8L3, DZIP3, LHX1, SUMO4, FAF2,
RPL36AL, AVP, ZSCAN18, NEMP1, PSMD1, CNOT6, PLBD1, CYP21A2, CFTR, USH1C, CCDC6, HOXA3, LAMP5, KCNQ1, MAP3K1, DDAH2, ABRAXAS2, HNRNPL, SUSD5, SSBP2, NDUFS6, COPZ1, TMEM106C, CASP5, SV2A,
ZNF134, VEGFD, FOXK2, CYP11B2, CBX4, GASK1B, SH2D3C, PDP1, NTRK3, CDKAL1, KCNA3, NDUFAF1, FRG1, ZSWIM1, ZBED2, MCUB, TTC38, ACAT2, CHST12, CDH17, FAM3C, AASDHPPT, CD47, OR1D2, ZNF264,
KCNJ9, DLX2, TUT7, DCTN3, FSTL4, PRRX2, MYB, CEACAM3, CEACAM5, NDUFS7, TBP, ZBBX, ATP5PD, CTBP2, CHRNA9, MYCN, DOK4, JAK3, INPP4A, GLI1, BCL9, EXPH5, MT1G, POMZP3, HCRTR2,
GPSM2, GLE1, IRF2, SCAMP4, TCTN3, LTK, PAPSS2, RAB15, SPIN2A, JCAD, HTR4, ADCY6, MCM6, PTMS, STAU1, ACTR1A, LSM12, NFYB, MT1F, CPT1A, CNGA1, P4HTM, MC2R, PF4, TP53I11,
C1orf56, RFX5, DYNC2H1, MTREX, ITGA8

Decreased expression (271):
DYNLT3 C2CD5 BACE2 CD40 PHKA2 NR3C1 NUDT9 B3GALNT1 KIF1A VPS11 ZCWPW1 MTARC1 KIAA0753 DNAJB6 ADI1 ERAP2 EIF5 NPRL2 LYST TRAPPC12 ABCA5 TSPYL5 SPDEF STAG3 PKP1
FAM174B POLI PLOD2 POU4F1 PRKCH NME8 DGKI LYL1 NAXD SERPINA1 RARRES1 NCKAP1L TTLL7 RHOQ SLC44A1 UBA7 CDCA4 ACKR3 TPK1 HPS4 CEP170 CIAO3 SERPINA6 BCL6 TMEM87A
RPS4Y1 NRXN3 PNMT BCL2A1 PGC APH1B UNC93A SLC25A36 IGSF1 RUNX1T1 SDR39U1 ATM NEB GYG1 PFKFB2 SLC33A1 SLCO5A1 STXBP6 NOL4 G6PD ADGRL4 TMEM134 PLXNA2 TPSAB1 LYPD3
ACADL ZNF133 PTPRR KYNU ZMYM5 CLGN TUBA1B TRIM29 SOX1 DMBT1 NCF4 OXA1L ENOX2 MAMLD1 EIF2B5 LDB3 NKX6-1 CCL27 TAP2 IL6 CTPS2 UBE2D4 CRELD1 SLC35E3 TRPV2
PTP4A3 DMRT1 PDHA1 AP5Z1 KAT5 AIP ATP8A1 HS3ST3A1 TTC17 ITPA SSUH2 CCR7 UBIAD1 TMEM223 THBD MAN2C1 SPP1 CLTCL1 LXN RNF146 NADSYN1 FCMR AP1B1 NLRP1 TIMP1
TRPA1 DYSF ESM1 HMGCS1 CNMD HEATR6 SMAD9 TMEM47 ARHGAP22 CGREF1 ISG20 ZFPL1 EDEM1 CDH13 AKR1C2 RIPK2 TMED3 VPS33B ACSL1 ZFHX3 TTC31 BCAS1 CHRNA4 TAPBPL FADS3
CACNG1 NDUFS3 BCL2L2 SCGB1D1 NMRK1 STEAP3 TRPC2 TNK1 ELOVL1 BBS4 CDR1 ATP5MJ PRPF19 PARP6 CYB561D2 IRGC BEST1 CCNB2 SRSF6 BTN3A3 DHCR7 YIPF2 GSAP ADRB2 PTN
RAD23B SERPINI1 CDK3 AUP1 SRSF5 TMEM187 RGS1 ELAPOR1 DERL2 MILR1 MCM2 CLPB PACS2 SEC13 FBXL5 MPZL2 CXCR4 GFI1 PHF7 RRP8 THADA BIRC7 ALG13 RAMP3 TFF1
TSPAN15 EML1 PSMB8 ARMCX6 WDR74 AACS RET ASPA AP1G2 AMPD3 CCDC59 MGP DPP3 MAGOHB MAGED2 LRCH3 DPEP3 CD83 NOS3 MRPL20 CA9 GPR85 AVIL SLCO4C1 QKI
LUZP2 FGF13 CALCB MAD1L1 VPS13C KCNK3 TPT1 KBTBD4 SERPINB10 LAIR1 MYL5 INSL6 SMARCA2 MLH1 OSTM1 UNC45A NTM KRT17 RPL6 ACAA1 PAK1IP1 COXFA4L2 MAGEH1 ARHGEF4 THAP10
GSN TUBA1C CARD9 KCNE4 MAST4 LY6D HEXA EHHADH KCNAB1 SRRM2 CTSH MS4A3 METTL3 CALCR TBX5 NAP1L1 COMMD4 NDST4 PDHX EXD2 CAPN3

Gene set: gentamycin-sulfate
